Organism: Homo sapiens
Source: Harmonizome dataset LINCS L1000 CMAP Signatures of Differentially Expressed Genes for Small Molecules
Set type: small molecule perturbation
Association: gene-small molecule associations by differential expression of gene following small molecule perturbation
Measurement: gene expression by L1000 assay

Increased expression (83):
- 1060P11.3
- ACSL1 (acyl-CoA synthetase long chain family member 1)
- AKAP8L (A-kinase anchoring protein 8 like)
- ALB (albumin)
- ANGPTL2 (angiopoietin like 2)
- APBB2 (amyloid beta precursor protein binding family B member 2)
- AZGP1 (alpha-2-glycoprotein 1, zinc-binding)
- BBLN (bublin coiled coil protein)
- BSG (basigin (Ok blood group))
- C14orf132 (chromosome 14 open reading frame 132)
- CCNG2 (cyclin G2)
- CD24 (CD24 molecule)
- CDH1 (cadherin 1)
- CHAC1 (ChaC glutathione specific gamma-glutamylcyclotransferase 1)
- CHGB (chromogranin B)
- CLDN3 (claudin 3)
- COG2 (component of oligomeric golgi complex 2)
- CRYBG1 (crystallin beta-gamma domain containing 1)
- DHCR7 (7-dehydrocholesterol reductase)
- DUSP14 (dual specificity phosphatase 14)
- EDNRB (endothelin receptor type B)
- EIF4A2 (eukaryotic translation initiation factor 4A2)
- FDFT1 (farnesyl-diphosphate farnesyltransferase 1)
- FOXN3 (forkhead box N3)
- GAGE3
- GNS (glucosamine (N-acetyl)-6-sulfatase)
- GPNMB (glycoprotein nmb)
- GSDMB (gasdermin B)
- H1-2 (H1.2 linker histone, cluster member)
- H2AC6 (H2A clustered histone 6)
- H2BC12 (H2B clustered histone 12)
- H2BC12L (H2B clustered histone 12 like)
- H2BC5 (H2B clustered histone 5)
- HBP1 (HMG-box transcription factor 1)
- HK2 (hexokinase 2)
- HMGCR (3-hydroxy-3-methylglutaryl-CoA reductase)
- IDI1 (isopentenyl-diphosphate delta isomerase 1)
- IFI6 (interferon alpha inducible protein 6)
- IL13RA1 (interleukin 13 receptor subunit alpha 1)
- IMPA2 (inositol monophosphatase 2)
- INSIG1 (insulin induced gene 1)
- IPO13 (importin 13)
- KDM4B (lysine demethylase 4B)
- LAMP2 (lysosome associated membrane protein 2)
- MGP (matrix Gla protein)
- MMP12 (matrix metallopeptidase 12)
- MMP3 (matrix metallopeptidase 3)
- MSMO1 (methylsterol monooxygenase 1)
- NEBL (nebulette)
- NEU1 (neuraminidase 1)
- NMU (neuromedin U)
- NT5E (5'-nucleotidase ecto)
- PAPSS1 (3'-phosphoadenosine 5'-phosphosulfate synthase 1)
- PCK2 (phosphoenolpyruvate carboxykinase 2, mitochondrial)
- PSAP (prosaposin)
- QPCT (glutaminyl-peptide cyclotransferase)
- RAB11FIP1 (RAB11 family interacting protein 1)
- RAMP1 (receptor activity modifying protein 1)
- REG1A (regenerating family member 1 alpha)
- RNMT (RNA guanine-7 methyltransferase)
- RRAGC (Ras related GTP binding C)
- RUBCNL (rubicon like autophagy enhancer)
- RXYLT1 (ribitol xylosyltransferase 1)
- SAT1 (spermidine/spermine N1-acetyltransferase 1)
- SCD (stearoyl-CoA desaturase)
- SCGB1D2 (secretoglobin family 1D member 2)
- SERPINI1 (serpin family I member 1)
- SLC25A4 (solute carrier family 25 member 4)
- SMYD3 (SET and MYND domain containing 3)
- SOX9 (SRY-box transcription factor 9)
- SPINK1 (serine peptidase inhibitor Kazal type 1)
- SPTAN1 (spectrin alpha, non-erythrocytic 1)
- SULF1 (sulfatase 1)
- TIMP3 (TIMP metallopeptidase inhibitor 3)
- TM7SF2 (transmembrane 7 superfamily member 2)
- TNC (tenascin C)
- TNNT1 (troponin T1, slow skeletal type)
- TPP1 (tripeptidyl peptidase 1)
- TRIB2 (tribbles pseudokinase 2)
- TST (thiosulfate sulfurtransferase)
- TXNIP (thioredoxin interacting protein)
- VEGFA (vascular endothelial growth factor A)
- ZNF586 (zinc finger protein 586)

Decreased expression (82):
- PON2 (paraoxonase 2)
- NFKBIA (NFKB inhibitor alpha)
- PLPP2 (phospholipid phosphatase 2)
- FLI1 (Fli-1 proto-oncogene, ETS transcription factor)
- NSMAF (neutral sphingomyelinase activation associated factor)
- BICC1 (BicC family RNA binding protein 1)
- CXCL8 (C-X-C motif chemokine ligand 8)
- ABCC4 (ATP binding cassette subfamily C member 4 (PEL blood group))
- GUCY1B1 (guanylate cyclase 1 soluble subunit beta 1)
- SERPINB9 (serpin family B member 9)
- RDX (radixin)
- CHL1 (cell adhesion molecule L1 like)
- TGFBR2 (transforming growth factor beta receptor 2)
- TCERG1 (transcription elongation regulator 1)
- MLLT11 (MLLT11 transcription factor 7 cofactor)
- PLAC8 (placenta associated 8)
- AXL (AXL receptor tyrosine kinase)
- CCL19 (C-C motif chemokine ligand 19)
- MSLN (mesothelin)
- MECOM (MDS1 and EVI1 complex locus)
- RGS2 (regulator of G protein signaling 2)
- UPK1B (uroplakin 1B)
- DPYD (dihydropyrimidine dehydrogenase)
- NBN (nibrin)
- ADGRL2 (adhesion G protein-coupled receptor L2)
- FOSL1 (FOS like 1, AP-1 transcription factor subunit)
- HOXB7 (homeobox B7)
- C7 (complement C7)
- RCN1 (reticulocalbin 1)
- TFPI (tissue factor pathway inhibitor)
- CP (ceruloplasmin)
- FHL2 (four and a half LIM domains 2)
- HOXB2 (homeobox B2)
- DKK1 (dickkopf Wnt signaling pathway inhibitor 1)
- PTX3 (pentraxin 3)
- COL4A5 (collagen type IV alpha 5 chain)
- EGFR (epidermal growth factor receptor)
- TFPI2 (tissue factor pathway inhibitor 2)
- CDH6 (cadherin 6)
- CCL2 (C-C motif chemokine ligand 2)
- GBP1 (guanylate binding protein 1)
- RELB (RELB proto-oncogene, NF-kB subunit)
- KLF6 (KLF transcription factor 6)
- MRPS2 (mitochondrial ribosomal protein S2)
- CXCL2 (C-X-C motif chemokine ligand 2)
- TNFAIP3 (TNF alpha induced protein 3)
- ANXA1 (annexin A1)
- LPAR1 (lysophosphatidic acid receptor 1)
- GPR171 (G protein-coupled receptor 171)
- EDN1 (endothelin 1)
- DUSP1 (dual specificity phosphatase 1)
- PIGB (phosphatidylinositol glycan anchor biosynthesis class B)
- PDE4B (phosphodiesterase 4B)
- ALCAM (activated leukocyte cell adhesion molecule)
- PBX1 (PBX homeobox 1)
- LTF (lactotransferrin)
- CCN1 (cellular communication network factor 1)
- EFEMP1 (EGF-like fibulin extracellular matrix protein 1)
- SORBS3 (sorbin and SH3 domain containing 3)
- TM4SF1 (transmembrane 4 L six family member 1)
- TSEN2 (tRNA splicing endonuclease subunit 2)
- PLAGL1 (PLAG1 like zinc finger 1)
- TNFSF10 (TNF superfamily member 10)
- VCAM1 (vascular cell adhesion molecule 1)
- APOBEC3G (apolipoprotein B mRNA editing enzyme catalytic subunit 3G)
- SUV39H1 (SUV39H1 histone lysine methyltransferase)
- RAD51AP1 (RAD51 associated protein 1)
- CSGALNACT1 (chondroitin sulfate N-acetylgalactosaminyltransferase 1)
- RGS1 (regulator of G protein signaling 1)
- LAPTM5 (lysosomal protein transmembrane 5)
- EMP3 (epithelial membrane protein 3 (MAM blood group))
- ALDH3A1 (aldehyde dehydrogenase 3 family member A1)
- CCN2 (cellular communication network factor 2)
- IKZF1 (IKAROS family zinc finger 1)
- ATF1 (activating transcription factor 1)
- CEP57 (centrosomal protein 57)
- SRGN (serglycin)
- F2RL1 (F2R like trypsin receptor 1)
- EREG (epiregulin)
- POLE2 (DNA polymerase epsilon 2, accessory subunit)
- KRT7 (keratin 7)
- IGKV1-5 (immunoglobulin kappa variable 1-5)

Gene list: BRD-K83972459_-666_A549_6.0_h_10.0_um
